Set: Circadian Insulin Secretion Glucose GSE146916 1
Species: Mus musculus
Database: Enrichr library RNAseq Automatic GEO Signatures Mouse
Study: GSE146916
Set type: genes differentially expressed between conditions of a GEO RNA-seq study

Up-regulated or higher (250):
3830403N18Rik, Abca1, Abca7, Abhd15, Abtb1, Acaa2, Acadl, Acadvl, Adcy1, Adcy6, Amigo1, Anapc11, Ankrd10, Ankrd40, Hap1, App, Arhgap24, Arhgap44, Arrb1, Atxn7l3, B3gat1, BC034090, Bcas3, Bhlhe41, Btbd17,
Btg1, Cacna1h, Cadps2, Catsperd, Ccdc92b, Ccng2, Cdkl1, Cited2, Cln6, Cnksr3, Cnn3, Cnnm1, Cog1, Cpt1a, Cpt2, Cry1, Cryl1, Ctdsp2, Ctsf, Ctxn1, Ctxnd1, Cxxc5, Cyfip2, Dab1, Dab2ip,
Ddah2, Ddc, Ddit4l, Def8, Dennd2b, Dennd4c, Dhx32, Dio1, Dip2a, Dlg4, Dlk1, Dnmt3a, Dusp16, Dusp3, Dyrk1b, Elf1, Hlf, Epb41l4a, Epn2, Esyt1, Erf, Eva1b, Fam117a, Fam184b, Fam222a,
Fbrsl1, Fbxl13, Fbxl20, Fhl1, Flcn, Fmnl3, Folr1, Foxo4, Fxr2, Galns, Galnt18, Gid4, Git1, Glb1l2, Glis3, Gm13889, Gprc5b, Grb7, Hadh, Hbp1, Hdac5, Hdac9, Heca, Heg1, Hip1,
Homer3, Hsd17b11, Ift140, Igfbp7, Inpp5k, Inppl1, Irf2bp2, Irx2, Itm2a, Jade2, Jun, Jup, Kcnip1, Kdm4b, Kdm6b, Kif13b, Kif1c, Kit, Klf11, Klhdc3, Klhl24, Klhl4, Lama5, Lipa, Lix1l,
Lsm11, Madd, Map3k15, Map3k3, Mapk3, Mif4gd, Mims2, Mknk2, Mllt6, Mreg, Mtcl1, Mtss2, Mturn, Mxi1, Narf, Ncor1, Ndrg1, Ndst1, Nfib, Nfix, Nfya, Nkx6-1, Npepps, Cnp, Nptx1,
Npy, Nr1h2, Nrp2, Nuak1, Pcdhgc3, Phactr4, Phf13, Phf23, Pip5k1c, Pla2g2f, Plcg1, Plin2, Pnma5, Pnpla6, Pnrc1, Podxl2, Polh, Polr2a, Ppm1d, Prex1, Mbp, Prkacb, Prkd2, Prkd3, Prox1,
Prpsap1, Ptprt, Pttg1, Rab12, Rad50, Rap1gap2, Renbp, Retreg3, Rflna, Rgmb, Rgs12, Rhob, Rnf114, Rnf187, Rorc, Rpa1, Rph3al, Rprml, Rps6ka1, Rtkn2, Rtn4rl1, S100a1, S100a4, S100pbp, Scgn,
Scnn1b, Sdc2, Sec14l1, Selenop, Serinc5, Serpina1a, Serpina1b, Sgpl1, Slc12a2, Slc16a10, Slc25a23, Slc2a5, Slc35b2, Slc38a2, Slc40a1, Slc44a3, Slc6a19, Slc6a6, Snx31, Socs7, Spon2, Stat5a, Stat5b, Syngr2, Syt7,
Tacc2, Tax1bp3, Tbc1d8, Tbl1x, Tfdp2, Thra, Tle3, Tmem94, Tmsb4x, Tns3, Tox3, Tpcn1, Twsg1, Ubald2, Ubxn6, Uhrf1, Ulk1, Vdac1, Vdr, Wipf2, Zfp395, Zfp703, Zfp704, Zkscan17, Zyx

Down-regulated or lower (250):
Zcchc3, Hopx, Lfng, Anxa5, Cbs, BC003331, H2-Q7, Arfgap3, H2-Q6, Matn2, Tm6sf1, Odad4, Stmn2, Mt3, Chid1, Slc35b1, Dchs2, Ncald, Scfd1, Jakmip2, Cd9, Adam32, Lrrc8b, Spcs3, Atp2b4,
Ap3m1, Tspan13, Hepacam2, Ret, Cyp51, Slc41a2, Fam174b, GM21897, Myo15b, Gucy2c, Bhlha15, Igf1r, Cdhr5, Coch, Noct, Astn1, Tmem176b, Xrcc6, Clgn, Hmox1, Nceh1, Srxn1, Rhox2h, Arhgap36, Col27a1,
Sqle, Uchl5, Gm17132, Ssr3, Oprd1, Nucb2, Tagln2, Kcnh1, Rtn1, Ufm1, Pycr1, Syt4, Ngfr, Sdk2, Nap1l2, Gm44578, Slc39a8, Ppp4r1l-ps, Gas6, Uggt1, Pcdh17, Gm45038, Gm2011, Kcnq3, Lrrn3,
Sdf2l1, Lman1, Kl, Serpinb6a, Kif12, Col6a3, Pycr2, Aard, Pdia4, Macroh2a2, Sik1, Nr1d2, Tbl2, Adam22, Pappa2, Ppa1, Gnl3, Bcan, Adam9, Idh1, Serpini1, Sstr3, Aff2, Fkbp11, Sv2c,
Obsl1, Plpp5, Gsdma, Slc30a1, Gng12, Ttyh1, Gm42927, Slc33a1, Rufy4, Id1, Rnf112, Dnajc3, Pde1c, Susd4, Idi1, Ptprn, Sulf2, Cryba2, Odc1, Nptxr, Sorl1, Kdelr3, Phf19, Ina, Slc38a6,
Ivns1abp, Upb1, Gfpt1, Pfn2, Tpbgl, St8sia5, Msmo1, Egfr, Fgfr2, Atf4, Trib3, Srp54b, Serp1, Bcat1, Fam151a, Oxtr, Reln, Fxyd6, D630023F18Rik, Gm3755, H2-Q2, Gabbr2, Plxna3, Rbm20, Chml,
Dynll1, Creld2, Tent5a, Eif1a, Ddx50, Nap1l5, Slc2a13, Ckb, Septin3, Vgf, Pde10a, Tmem212, Elovl6, Adam23, Kcnk1, Ufc1, Tspyl5, Pld1, Uba5, P2ry1, Pam, Crem, Galnt9, Tmem163, Tlcd4,
Chac1, Inpp5f, Nop58, Htatip2, Dclk1, Rassf4, Selenot, Necab2, Nsg1, Rab3gap1, Pkd2l1, Abtb3, Sdc3, Selenos, Pgghg, Ly6e, Nr4a1, Nptx2, Per3, Sox12, Eif2a, Impdh1, Gad2, Tmem59l, Pdzk1,
Cdk5r2, Sgip1, Magt1, Lyve1, Ifi213, Nell1, Arxes2, 6820431F20Rik, GM10040, Opn3, Hyou1, Htr5b, Lgals2, Cgref1, Phex, Stx16, Fam114a1, Zfand2a, Gcg, Gale, Akap19, Fam167a, Ecel1, Ass1, Olfm1,
Fabp5, Elapor1, Hspa5, A830018L16Rik, Syt5, Sec16b, Entpd3, Gm17131, Pdia6, Gm13722, Gmppb, Rgs17, Snap25, Kcnma1, Cldn1, Brinp2, Aldh1l2, Ostc, Krt8, C77370, Matcap1, Gm44715, Nrcam, Tnfrsf21, Pcdh7
